Gene list: BRD-K73395020_-666_A375_6.0_h_10.0_um
Species: Homo sapiens
Database: Harmonizome dataset LINCS L1000 CMAP Signatures of Differentially Expressed Genes for Small Molecules
Set type: small molecule perturbation
Association: gene-small molecule associations by differential expression of gene following small molecule perturbation
Measurement: gene expression by L1000 assay

Increased expression (55):
DUSP1, GLRX, EIF5A, P4HA1, TNIP1, LOX, ENO2, BLVRB, HMOX1, INSIG2, PGK1, HDHD5, RNASET2, PGM1, COXFA4L2, HK2, GPI, DARS1, BNIP3L, KDM3A, SLC2A3, AZGP1, TMEM45A, SLC2A1, CD81,
SLC16A1, WSB1, GLUL, ALDOA, TLCD3A, ADM, CSTA, IGFBP3, HILPDA, MXI1, STC1, PLOD2, PPFIA4, VEGFA, DDIT4, RIOK3, FXYD3, ALDOC, TRIM22, PFKFB3, FAM162A, NUPR1, AK4, P4HA2, PHLDA2,
ACKR3, DDX3Y, BNIP3, PKM, EGLN3

Decreased expression (19):
1060P11.3, AURKA, CCNB2, CDKN3, CEMIP2, CENPA, CENPF, CYP1B1, DLGAP5, FRZB, KIF20A, KIF23, LAMB1, NFATC3, PBK, PLK1, TIPARP, TPSAB1, TPSB2
